Gene list: Perturb_3714_KD_PIWIL1_SRP188921
Species: Homo sapiens
Database: Harmonizome dataset PerturbAtlas Signatures of Differentially Expressed Genes for Gene Perturbations
Description: KD perturbation targeting PIWIL1 in colon adenocarcinoma cell COLO205 cell line (Study accession: SRP188921) (PerturbAtlas)
Set type: gene perturbation
Association: gene-gene perturbation associations by differential expression of gene A following perturbation of gene B
Measurement: gene expression by RNA-seq

Increased expression (4):
BEST1, H1-2, H1-4, H1-5

Decreased expression (4):
- GLRX5 (glutaredoxin 5)
- PRICKLE3 (prickle planar cell polarity protein 3)
- LGALS8 (galectin 8)
- PLCE1 (phospholipase C epsilon 1)
